# Genes Up-Regulated In Expression In Ctip2 Null Vs WT Mouse Striatum GSE9330

Organism: Mus musculus
Source: Enrichr library HDSigDB Mouse 2021
Set type: gene signatures collected for Huntington's disease research
Resource: https://www.hdinhd.org/

Genes (1087):
Nabp1, Gdap1, Khdrbs2, Etnk1, Nrxn3, Nnat, Ssh1, Cep41, Spred2, Rcn1, Slc39a10, Lman1, Matr3, Kcnip3, Rsrc2, Vstm2a, Zfand5, Itih3, Rhob, Arl6ip1, Il6st, Kcnip1, Armc8, Tspan5, Frmd6,
Phtf2, Rev3l, Fam199x, Rit2, Ccnd1, Slc1a2, Ddah1, Pus1, Khdrbs3, Safb2, Kcnq2, Prag1, Pou2f1, Gusb, Paip1, Cbln4, Hmgcll1, Pdzrn4, Gabrg3, Atn1, Fndc9, Atad1, Zmat4, Oma1, Ppp2r5c,
Armcx4, Ube2b, Igsf21, Zyx, Rusf1, Coxfa4, Wdfy3, Alcam, Nln, Gabra3, Sin3b, Evi5, Zdhhc20, Wsb1, Rab18, Snx16, Nlgn2, Zfhx3, Cacfd1, Kdm2b, Zswim6, Nrcam, Ubash3b, Map3k5, Tpm4,
Rere, Apbb2, Klhl32, Ss18, Kdm1b, Dact1, Akap12, Prrc1, Dmxl2, Reep3, Arpin, Vps13d, Fubp1, Ccdc91, Thoc7, Slc36a4, Snapin, Mir100hg, Eif1ax, G2e3, Hpcal1, Prr13, Lgr4, Racgap1, Tnpo1,
Decr2, Camta1, Ago4, Slc6a1, Bach2, Tuba1b, Mllt3, Hnrnpr, Chgb, Fgf14, Disp2, Mn1, Dclk1, Nap1l5, Rc3h2, Ak3, Gkap1, Snx8, Zfhx4, Sh3pxd2b, Ppm1l, Ift81, Rad21, Rimbp2, Runx1t1,
Rida, Efr3b, Nipsnap3b, Cadps2, Syn3, Syn1, Rif1, Zcchc7, Serpini1, Cap1, Dnajb14, Dhrs1, Polr2a, Dtx4, Ophn1, Arhgef12, Bcl7c, Lasp1, Gmps, Tspan13, Nrsn2, B3gnt5, Samd12, Ccdc6, Chst11,
Cxxc5, Igfbp4, Strbp, Astn1, Kcnd3, Robo1, Me1, Taok1, Zbtb20, Abcg4, Cracd, Abi2, Bicd1, Endod1, Cdc50a, Lpgat1, Dpysl5, Cntnap2, Atg2b, Wdfy2, L2hgdh, Pgm2l1, Cdk14, Tead1, Insyn2b,
Sesn3, Rnf38, Foxp2, Gfra2, Elovl6, Gstm2, Syncrip, Ift38, Hnrnpa2b1, Snhg11, Ankrd29, Dync1i1, Xkr4, Eef2k, Tsn, Camkmt, Srsf10, Bnip3, Zyg11b, Spock2, Pdik1l, Katnal1, Hspa1a, Rnf152, Foxp4,
Rmdn1, Uba6, Washc4, Shisal1, Cdkn1b, Crim1, Prkaa2, Shd, Dlc1, Gabrg2, Glrx, Slc25a36, Pcdhac1, Tmem242, Cnot6, Scn3b, Oard1, Vxn, Plagl1, Tmcc3, Srpk1, Gria1, Zfand3, Hecw1, Rab36,
Plat, Grik3, Flrt1, Kcnc2, Hsp90aa1, Tnfaip8, Dnajc15, Gnpda1, Polr3b, Lrch3, Aff2, Fabp3, Pcdh15, Xiap, Stmn2, Sez6, Csdc2, Cep120, Casd1, Dbn1, Lrrc75b, Abtb2, Fbxo17, Micall1, Ulk2,
Cnrip1, Mxi1, Ehbp1, Tnr, Tut4, Gnaq, Tox, Cacng4, Rcbtb2, Dlx1, Tgfbr1, Capza1, Brwd1, Fam169a, Zfand6, Pcdha2, Gfra1, Grip1, Dst, Rpp25, Ak5, Pank1, Zup1, Rab22a, Sox6,
Cdk2ap1rt, Cggbp1, Elavl3, Rabgap1, Arid1b, Dubr, Crkl, Nek3, Slc25a27, Lnx1, Hnrnph1, Cacna1b, Atrx, Macroh2a2, Ubap2l, Map2, Lypd6, Cetn2, Ets1, Mycbp2, Mapk6, Pcdh9, Lamtor5, Parva, Amotl2,
Chd5, Slc32a1, Pcdha6, Marchf6, Pcdha1, Srp9, Prnp, Dnmt1, Pspc1, Sap30, Frmd4b, Ythdf3, Tgm2, Rgs3, Smarcc2, Celf4, Epm2aip1, Sub1, Septin11, Cdh8, Tmeff1, Baz2b, Ankrd11, Elf2, Ppm1b,
Tlcd4, Lypla1, Vbp1, Cx3cr1, Tbccd1, Tspan31, Myt1l, Pcdh17, Sulf1, Cdkn1a, Tafa2, Ezr, Setx, Tsc22d2, Sinhcaf, Gphn, Nsd2, Hap1, Scgn, Vstm2b, Nexmif, Gpatch8, Cux2, Cnn3, Nup155,
Rsu1, Sgce, Cacna2d2, Zdbf2, Marchf7, Angpt1, Phyh, Adar, Tspoap1, Sez6l, Selenbp1, Ctxn2, Fbxo3, Ccdc177, Magel2, Dnm3, Cyp4x1, Ndrg1, Cstf2, Plxna3, Slc38a1, Usp29, As3mt, Cald1, Pdpk1,
Grm4, Dcc, Lin7c, Dpp10, Rbp1, Pcdha4b, Trim3, Kctd15, Amz1, Gprasp2, Irf2bpl, Htr7, Gart, Rbm39, Itga6, Adcy2, Ro60, Senp6, Pacrg, Cbfa2t3, Tmem74, Cdh22, Lancl3, Stambpl1, Hsp90b1,
Peg3, Usp14, Prokr2, Calb2, Plcxd3, Synj1, Nap1l3, Clmp, Ctbp2, Arl4a, Slc35a3, Rapgef3, Marchf8, Rsph9, Cbx5, Ccdc88a, Sox4, Trio, Meg3, Tmem45a, Tmem65, Tmem121, Dzip1, Fam13b, Akap7,
Satb1, Scn3a, Tceal1, Ina, Septin3, Rhou, Tmeff2, Acsl3, Lamp2, Pcdhac2, Maf, Kansl1, Sox11, Sfrp1, Itgb8, Rfxap, Cd164, Mdga2, Slitrk1, Abca1, Dancr, Ptdss2, Cpne5, Scaper, Shb,
Hnrnpu, Ildr2, Prkg1, Pias3, Etnk2, Baz1b, Psmd1, Elavl2, Pclo, Dnajc6, Bnc2, Prdm2, Nell1, Atp2a2, Sorcs3, Tshz1, Bnip3l, Mcm7, Tmem108, Mtcl3, Abhd14a, Dner, Dnajb6, Ahi1, Septin9,
Smad1, Rab6b, Rnf115, Thsd7b, Ogfod3, Nefl, Pkia, Adarb2, Tmem130, Prkar2b, Fbxo22, Rprm, Fgf12, Nrbp2, Tex2, Pknox1, Ccdc47, Rbms1, Ly86, Tcaf1, Sspn, Bcl11a, St7, Cds2, Hdac1,
Slc8a1, Ccdc50, Srrm3, Tnrc6b, Minar2, Pou3f4, Trim41, Lrrtm3, Gspt2, Pik3r3, Map4, Irs1, Magi1, Fign, Amn1, Lonrf3, Rps6ka6, Pak3, Rcn2, Nsf, Vegfc, Pde5a, Coprs, Pten, Nsmce4a,
Map1b, Phyhipl, Trrap, Gprasp1, Lmo1, Iapp, Polb, Mid1ip1, Cdh2, Tenm1, Arhgap21, Cmip, Habp4, Fam117b, B2m, Dlk2, Rbm25, Sox12, Ttll11, Clcn3, Ypel2, Efnb3, Prpf4b, Nts, Cdv3,
Kndc1, Unc5d, Cox7c, Pgap1, Rims1, Ttc14, Tub, Zbtb10, Spred1, Id4, Klf6, Cryzl1, Appl2, Smug1, Srrm2, Cpne8, Ppp2r3a, Eps15, Apba1, Resp18, Sorbs1, Cbll1, Rcan2, Dcaf12, Cd44,
Tiparp, Fam32a, Txnip, Larp1, Epha5, Sat1, Pnisr, Ldoc1, Ntsr1, Pip4k2a, Asxl3, Cacng2, Pafah1b1, Luc7l2, Cdkn2d, Tnfrsf21, Acsl4, Dph3, Ccng1, Ctps2, Ank2, Zc2hc1a, Ctsl, Slc5a3, Eif4g3,
Negr1, Gfpt1, Smarca1, Epb41, Bmper, Hexb, Ppp1r26, Appl1, Shisa9, Nkain2, Hnrnpul2, Ephb2, Tmed7, Fhl2, Vps13a, Pdxk, Sox2, Pcm1, Ncam1, Chn2, Sema3c, Trim24, Bnip5, Pcdha7, Tsc22d1,
Hectd2, Slc35f1, Rnf2, Mfsd6, Ppp2r2c, Hspa1b, Dcp2, Ugcg, Rb1, Fam193a, Xpr1, Arhgef7, Tcf4, Rbm26, Pcdha11, Epb41l3, Nhsl2, Fmnl2, Ubqln2, Rbpj, Crot, Scg2, Ppm1h, Sgms1, Mark1,
Klhdc10, Nsd3, Serinc1, Plpp3, Pcdha9, Fmr1, Adam10, Tacr3, Opcml, Ralyl, Gng2, Mapt, Stmn4, Mtpn, Wdr7, Fhod3, Pdcl, Elavl1, Pcdha3, Cbfb, Ypel1, Oxr1, Rgs12, Vwc2l, Hnrnpc,
Casp3, Cpeb2, Nxt2, N4bp2, Ankrd44, Dennd1b, Mest, Rab31, St6gal1, Sh2d5, Nedd4l, Calm1, Smad2, Bicd2, Kif21a, Prrg3, Pld6, Sertm1, Slc12a5, Hnrnpd, Ebf1, Hip1, Gabrb2, Cisd2, Tmem107,
Fam168a, Smarca2, Nova2, Atp6v1a, Ssbp3, Ssbp2, Pla2g6, Zmym4, Chic2, Cmas, Cuedc1, Pgrmc1, Glul, Ptprg, Tm9sf3, Cul3, Six3, Sh3rf3, Tspan6, Nxph1, Sec61a2, Hdac11, St8sia2, Pcdha10, Dhdh,
Scn2a, Mecp2, Pcdhgc4, Luc7l, Dlg5, Msi2, Txnrd1, Dscam, Usp33, Ktn1, Ppp1r12a, Ammecr1l, Dctd, Stox2, Bicral, Hipk2, Spire1, Clasp1, Tnrc6a, Rab4b, Upf3b, Ormdl1, Nav1, Mzt1, Tsga10,
Serbp1, Slc16a4, Lrrn3, Scarb2, Malat1, Reep1, Gsk3b, Zcchc14, Pbx3, Acaca, Ttc3, Cntfr, Tshz2, Psd, Slc4a10, Ebi3, Slitrk4, Nfib, Tmem35b, Oxnad1, Ptpro, Syt9, Dab1, Kcnc4, Napb,
Gtf2ird2, Rabgap1l, Gdap1l1, Map3k1, Hsph1, Rab2b, Prmt2, Dcaf7, Nfasc, Plin2, Glra2, Hectd1, Gnai1, Col4a4, Zmiz1, Cdh10, Pnpla8, Med13, Cox8a, Manba, Epha7, Nrp1, Sp1, Spint2, Celf2,
Ogt, Grin3a, Nalcn, Plxna1, Kif21b, Cited2, Ccdc85a, Lrrfip2, Rnf11, Olfm1, Pcdha8, Donson, Syt1, Gigyf2, Tardbp, Vps29, Cntn2, Pde4b, Nudt21, Borcs7, Gnao1, Dusp3, Pdp1, Inpp1, Mapk8,
Rap2c, Mtpap, Pknox2, Klhdc2, Pum1, Bag2, Cbx1, Mlf1, Map6, Igf1r, Cep170, Rab6a, Plxnc1, Epb41l5, Aldh18a1, Cilk1, Gabra1, Psmb10, Efnb2, Igfbp5, Ppp1cb, Fem1b, Nkap, Hivep1, Rgs8,
Grm1, Chl1, Stx6, Rasal2, Rufy3, Slbp, Gad2, B3gat1, Ddc, Spata13, Myef2l, Cpsf6, Bcl2l11, Ptchd4, Th, Vamp4, Etv1, Lrfn2, Gpm6a, Rnasel, Nefm, Hsdl2, Zcchc12, Cntln, Arf4,
Jak2, Cxxc4, Elavl4, P4htm, Kif13a, Hdgfl3, G3bp2, Csrnp3, Dlk1, Sulf2, Ahcyl1, Cadm1, Cd83, Tmem230, Cemip2, Nmnat2, Hook1, Tmtc4, Vat1l, Prkar2a, Klf11, Zcchc3, Vcan, Snap91, Socs3,
Olfm3, Tug1, Camk1, Smc4, Asb4, Spindoc, Retreg1, Acot1, Zbtb46, Tmod2, Kif26b, Sfpq, Grm3, Heca, Spon1, Ints6, Pbx1, Gad1, Gnai2, Sgip1, Ywhaq, Nelfb, Ube2v2, Lonrf2, Wdr26,
Marcksl1, Atp11b, Tmem179, Zmym6, Dpysl3, Igdcc4, Ntm, Traf3, Rgmb, Slc18a2, Gprin1, Gpr153, Pde4dip, Lhx6, Lrrn1, Txnl1, Tmx4, Hmgb3, Rsrp1, Tial1, Ylpm1, Macf1, Dlx2, Prkra, Nkain4,
Pls3, Chd6, Dck, Tubb4a, Nrg3, Spsb4, Rbm8a2, Stk3, Rdh10, Clstn2, Srxn1, Itsn1, Slc9a7, Kif5c, Tlk2, Lancl2, Prr36, Elp2, Urod, Cfap20dc, Ywhah, Ivns1abp, Hs2st1, Pnoc, Npepps,
Rab10, Mtss1, Nt5dc3, Kit, Zmynd11, Socs5, Dipk2a, Ctr9, Ube2h, Wdfy1, Prom1, Resf1, Tenm2, Ptpre, Dcx, Grk3, Cat, Copa, Plcb4, Alg2, Lig1, Ddx6, Mapk1ip1l, Dzip3, Slc12a7,
Ehd3, Cdh4, Meis2, Sptssa, Rap1b, St6gal2, Klf12, Top2b, Lpp, Mgat5, Ergic2, Smap1, Fat4, Cxadr, Hk1, Chst1, Plekhh1, Pcdh8, Samd10, Ids, Shroom2, Pank4, Nt5dc2, Ddx17, C1qa,
Chmp2b, Atf2, Lztfl1, Glb1, Gnb1, Mrps25, Cdc37l1, Hibch, Tulp4, Pcdha5, Ppm1e, Pds5b, Schip1, Mpped2, Znrf1, Hmgcs1, Marchf1, Mtcp1, Mafb, Yy1, Syt13, Pabpn1, Chd8, Zbtb44, Phip,
Wdr6, Grn, Mast1, Gabra2, Ttc33, Pik3ca, Ptprs, Kcna5, Opa1, Rbfox1, Cyb5b, Ank3, Acad9, Rimklb, Shisa4, Nova1, Spef1, Gas1, Fbxw8, Luc7l3, Dusp4, Epha3, Vezt, Dock5, Col11a1,
Hnrnpa3, Pik3r1, Ptp4a2, Map7d2, Purg, Patj, Uba5, Prepl, Phlda1, Trim9, Celf5, Cadps

Study: GSE9330
